Gene list: 3d PHA
Species: Rattus norvegicus
Database: Enrichr library TG GATES 2020
Set type: genes differentially expressed in rat or human cells and tissues after a compound
Resource: https://toxico.nibiohn.go.jp/english/

Genes (223):
Abcg2, Abcg5, Abhd5, Ablim3, Abracl, Acaca, Acox2, Acsm3, Adra1b, Aga, Ajuba, Aktip, Aldh1l2, Angptl3, Anxa4, Anxa7, App, Appl1, Atl3, Atxn7l1, Avpr1a, Bclaf3, Bhlhe40, Bmf, Btg3,
Calu, Cav2, Ccdc66, Ccl26, Ccna2, Ccnl2, Cct8, Cd276, Cd302, Cd47, Cd99, Cdc20, Cdc42ep5, Cdca3, Cdo1, Cebpz, Cenpf, Cgref1, Cks2, Clic4, Cnksr3, Cnn3, Comtd1, Cox7a1, Crb3,
Crem, Cryl1, Cryz, Cyfip2, Cyp2j3, Cyp4f4, Cyria, Cystm1, Dctpp1, Dipk2a, Dmac2l, Dnmbp, Dpcd, Enc1, Enpp2, Epcam, Ephx1, Erap1, Ero1b, Fbxo30, Fetub, Fitm2, Flywch2, Get1, GM13377,
GM9833, Gnmt, Gpx2, Gss, Gstp3, Gstz1, Hes1, Hmgn3, Hnrnpa1, Hnrnpa3, Hpf1, Hsd17b7, Ifrd1, Igf2bp3, Il10rb, Il33, Inhbc, Inpp1, Iqgap3, Ivd, Jpt1, Kif20a, Kif22, Kif3a, Klf6,
Kmo, Knstrn, Cdk1, Lgals2, Limk2, LOC501038, LOC684841, Lrrfip1, Ltc4s, Lto1, Lurap1l, Lynx1, Mad2l1, Maged2, Manba, Mccc1, Med4, MUP8, Mybl1, Nagk, Nap1l3, Ncald, Nedd9, Nmi, Nop58,
Npdc1, Nuf2, Nusap1, Osbpl11, Otub2, Otud1, Otud7b, Pcmtd1, Pde4b, Pdk1, Pdk4, Phf6, Pink1, Pkdcc, Pklr, Pla1a, Pla2g2a, Plaat1, Plce1, Plpp2, Plxna2, Pnpla3, Rpa2, Ppl, Ppp1r3b,
Pradc1, Prkaa1, Prmt2, Prom1, Prps2, Psmb10, Ptbp3, Tep1, Ptprd, Racgap1, Raph1, Rbm39, Rbm5, Rbms1, Rcan1, Reep5, Reep6, Rnase1l2, RT1-CE5, Rtp3, S1pr1, S1pr2, Sack1h, Sdc1, Sdr42e1,
Serpina6, Sgcb, Shcbp1, Slc1a2, Slc22a23, Slc25a13, Slc25a15, Slc25a48, Slc46a1, Slc4a4, Slco1a6, Slco2a1, Smim22, Smoc1, Snap23, Snx10, Spag5, Spata24, Sqor, Srd5a3, Sri, Sult1c2a, Tcf19, Tcn2, TCPM1,
Tgif1, Thrsp, Tjp1, Tmed3, Tnfaip3, Tnfrsf12a, Tollip, Tp53bp2, Tpm3, Trio, Trip6, Tspo, Tubb2a, Ugt2b34l1, Vegfb, Vps36, Wdr11, Yeats4, Ypel3, Ywhah, Zbtb4, Zfp207, Zscan5b
